Gene set: Neostigmine Bromide-11 mg/kg in Water-Rat-Liver-1d
Species: Rattus norvegicus
Database: Enrichr library DrugMatrix
Set type: genes differentially expressed in rat or human cells and tissues after a compound
Resource: https://ntp.niehs.nih.gov/drugmatrix/

Up-regulated or higher (325):
Hspe1, Pdcd2, Nudt7, Psmb4, Upb1, SULT1C1, Decr1, Naxd, Apoo, Zfp260, Khk, Ttn, C9, Smim7, Pcyt1a, Rps6, Park7, Ciao2a, Npc2, Havcr1, Chmp5, Mrpl42, Acadm, RGD1564906, Mrpl17,
Tpt1, Mrpl41, Aif1, Cox7b, RGD1561181, Ndufb5, Mrpl18, Sdf4, Ehhadh, Id2, Hp, Tsc22d1, Rack1, Sod1, Nlgn2, Afg3l2, Hmgn1, Fgb, Atp5f1a, Enpp3, Tacr1, Hnrnpk, Tceal8, Selenop, Hrg,
Serpina10, Chpt1, Btf3l4, Cltc, Prdx2, Rnls, Sult2a1, Dlat, Rps17, Rps15, Crmp1, Smim26, Rpl32, Pbld1, Washc3, Gcgr, Alad, Babam2, Krcc1, Nme1, Esd, Gckr, Atp5po, Hmgcs1, Snrnp25,
Mrpl27, Rpsa, Yars1, Ndufa5, Fmc1, Fasn, Cela1, Eif3h, Mbl1, Rab5if, Sarnp, Dnajc12, Cks1b, Gsta2, Rpl6, Mrpl53, Fabp1, Atp5f1c, Mrpl30, Cyp2c22, Hsd17b6, Hprt1, Polr2f, Psma6, Tgoln2,
Ilk, Psmb3, Icam1, Ctbs, Atp5pb, Rfk, Mrpl21, Fahd1, Psmb10, Lipc, Cyp2c6, Pon2, Srd5a1, Lactb2, Fmo5, Nupr1, Ca3, Tmem126a, Hypk, Prdx1, Tprg1l, Lyplal1, Lgals8, Adora3, Serpina7,
Mrpl50, Psma4, Hadhb, Cyp2c11, Mrpl16, Timm8a1, Snx2, Rbm8a, Sec11a, Cib2, Rpl29, Sc5d, Rps3a, Atp5mf, Apoa1, Plaat3, Glrx3, Eci3, Acat1, Uox, C1galt1c1, Tram1, Tbca, Rbbp7, Actr10,
Pxmp2, Tmem97, Dpyd, Rps8, Atp5mc3, Rps20, Rpl10a, Bckdhb, Pgrmc1, Pah, Cyp3a18, Ldhal1, Mal2, Rpl39, Fads1, Napg, Hmga2, Hnrnpf, Acss2, Calm2, Rnf130, Ugp2, Zc3h15-ps3, Vdac3, Dusp11,
Plac8, Hnrnpm, Kdelr2, Bkgd, Ndufs2, UGT1A6, Gsta3, Nsdhl, Fetub, Il1rap, Aadac, Zfand6, Uqcrh, Tm4sf4, Rnf7, Rpl23, Psme1, Cycs, Pnp, Hsbp1, Hsd17b10, Cyp2a2, Abat, Mrps30, Nme2,
Faap24, Tars1, RGD1565157, Kmo, Mgst1, Hmgb1, Galnt11, Ndufb7, Cox5a, Me1, Clta, Spcs3, Asgr1, Ptcd3, Pnrc2, Cfi, Rps19, Sult1a1, Nudt4, Bola3, C5l1, Uqcrc2, Cyp3a23-3a1, Mrps28, Ndfip1,
Ugt2b15, Adtrp, Sdhd, Uso1, Insig2, Cyp7a1, Cth, Eef1b2, Chchd3, Cct2, Vkorc1, Tm9sf2, Mpc1, Nnt, Dstn, Ang, Apcs, A2m, Fmo3, Txndc12, Snrpel1, Grpel1, Bcap31, Gtf2h5, Tmed2,
Slc2a2, Gnmt, Avpr1a, Mvd, Pdcd6ip, C4bpa, Cdh1, Mrps35, C18h18orf32, C3, RGD1565889, Ppcs, Sub1, Acsl5, Fads2, Sult1c2a, Rps11, Os9, Churc1, Psma2, Glod5, Rbp1, Fth1, As3mt, Coq3,
Nrep, Rnase4, Ebpl, C4bpb, Mmp14, Gk, Hsd17b12, Rpl35a, Memo1, Echdc1, Cyp2e1, Tmem256, Msmo1, Rnf139, Pacc1, Rps5, Txn1, Apoc1, Cept1, Erlin1, Ola1, Fgf9, Etfb, Rpl12, Apoa2,
Timm23, Acly, Ndufv2, C1s, Spp2, Ssr3, Itih4, Arpc1a, Popdc2, Maob, Hebp1, Skic8, Mtch2, Crot, Tomm20, Akr1c14, Bet1, Ndufs6, Mrps23, Fahd2a, Hspa8, Tspan12, Psma5, Rps7-ps20, Phb2

Down-regulated or lower (275):
Hal, Smad5, Slc10a1, Gbe1, Pxmp4, Atp6v1c1, Asic3, Ammecr1l, Txnip, Furin, Ppa1, Comt, Aldh3a2, Clp1, Serpind1, Cpt1a, Ak3, Gjb1, Gc, Ctsc, Tmem53, Bsg, Acy1, Gstm1, Znrf1,
Mtarc2, LOC100125365, Glul, Ninj1, Pccb, Csad, Gpha2, Ubl3, Isca2, Katnbl1, Rnf114, Pigr, Secisbp2l, Lrp6, Grhpr, Brd2, Degs1, Tat, Ibsp, Pck1, Rpl10, Serping1, Dhrs1, Mif, Eef2,
Scp2, Dcxr, Ube2b, Atp5f1d, Helz2, Dio1, Sdhb, Pmvk, Stat2, Pnrc1, Fbxo9, Cd302, Ei24, Acadl, Ube2z, Mpp1, Nfatc4, Acadvl, Coa5, Sod2, Lypla2, Srrm2, Dusp3, Prdx4, Dpm2,
Dgat2, Pemt, Fabp7, Ddc, Fah, Pitpnb, Lrp1, Nit1, Ctdsp1, Acaa1b, Acsl4, Pdia3, Kmt2b, Akr7a3, Carhsp1, Cmtr1, Plg, Ypel3, Ppp1r3c, Mrps5, Gda, Glmp, HSD3B, Optn, LOC685548,
Slc27a2, Rhog, Mst1, Depp1, Vamp4, Sar1b, Cideb, Plau, Macrod1, Lage3, Mdfic, Slc66a2, Sult1e1, Mat1a, Gamt, Asgr2, Psme4, Abcb11, Dlc1, Serpina11, Stt3b, Sparc, Rrp7a, Hspb3, Mgat4b,
Cxxc5, Slc37a4, Pgap6, Vtn, Plcg1, Xylb, Ncln, Akr1d1, Stard10, Ahcy, Cp, Use1, Tmed7, C17h6orf62-ps1, Serpina3n, Hacl1, Dus1l, Tmem205, Akr1a1, Serpina3c, Abi1, Enpp2, Swi5, Selenow, Notch2,
Col18a1, Immt, Gstt3, Abhd14b, Serpini2, Diaph1, Slc22a18, Tob2, Cd74, Wbp2, Acox2, Adipor2, Prkd3, Retsat, Ethe1, Tmem176a, Rbbp6, Fcna, Cdc42, S100b, Fcgrt, Urah, F10, Vps51, Ndufs7,
Abhd8, Cuta, Cpb2, Peli1, Slco2b1, Lman1, Slpi, Sumo3, Wfdc2, Creg1, G0s2, Cdo1, Rpl18, Nrbp2, Arg1, Yipf1, Tln2, Lcat, Slc25a10, Rab29, Cbs, Cyp2f4, F5, Lamtor1, Dab2ip,
Cpne3, Cyp1a2, Rnf10, Tst, Map2k5, Slc25a30, Cops9, C13h1orf115, Serpina3m, Slc22a1, G6pc1, Cdc50a, Pon1, Tmbim6, Pmpca, Rarres2, Stat3, Rida, Rbpms2, Proc, Nherf1, Alb, Atp6ap2, Adra2b, C1qb,
Acads, Lamtor2, Plbd2, Nedd4, Abcc6, Masp2, Wbp1l, Emc3, Cldn3, Ip6k1, Acp2, Pabir1, Cyb5a, Zfp36l1, Lamp2, Nfib, Slc22a7, Ldha, Ddx6, Bach1, CES5, Marchf6, Pttg1ip, Baat, Copz1,
Egfr, Apoe, Emc10, Klf9, Itih3, Slc38a3, Cavin3, Ndufa3, Hadh, Acaa2, Plpp3, Ephx1, Acsl1, Apoa5, Kcna2, Agt, Sephs2, Ghdc, Nipsnap1, Echs1, Pecr, Slc6a13, Fmo1, Tmem14c, Clu
